Organism: Homo sapiens
Source: Enrichr library LINCS L1000 Chem Pert
Set type: genes differentially expressed after treatment with a drug or compound
Resource: https://clue.io/

Up-regulated or higher (159):
PRKAG2, BCR, CD40, CRCP, VWA7, HMX1, ZNF839, HNF4G, CAPRIN1, ABCA1, HDAC6, SYNGR3, ISYNA1, CDKN3, AVEN, PPWD1, PPARG, CACNG4, AMACR, BCL2L14, CDHR1, FBXL12, APEH, CCDC106, PMP22,
DCTD, AKR1B1, HOMER2, PWP1, CHRNA4, DPM2, ARF4, ENDOU, PKP3, PKLR, ISG20, BUB1, ZNF84, TAF4, FOXC2, FOXF1, HEMK1, PCLAF, TLCD3A, ACTG1, OTULINL, CCR9, MPIG6B, ZZZ3, BAP1,
AK2, CYLD, CTNNAL1, INF2, SLC25A13, TBC1D1, ID3, CEP76, LYRM1, EMX1, ESR1, NPAT, SMC1A, C11ORF48, ZNRF4, CCL25, LILRB3, EPS8, ALDOB, CHRNA9, ARIH2, HHLA1, CD99, GATA1, DKK3,
CAPG, ALX3, LOXL1, UBE2C, ERLIN1, DUSP22, ANP32A, CAP1, ASRGL1, SLC19A4P, JPT2, PLCE1, ANKRA2, NOSIP, CFAP68, CSK, FOXRED2, EPOR, GABRB3, OGFRL1, PMM2, ZP2, ASB4, IDUA, NALF1,
CACNG5, BPESC1, LRP3, ADCYAP1, KCNF1, ADH5, CDC25B, ID4, HNRNPAB, DYRK1B, PAX4, ZZEF1, UBQLN2, FAM234B, ZWINT, COX16, BCLAF1, CBLL1, NUP62, TRIM13, PPP1CC, KXD1, CYP2E1, CDH10, ADAM11,
ELP3, TCERG1, DBH, GRID2, AASS, SH3BP5, HLA-DRB4, EDEM3, ADRA1A, HRC, ATRAID, RFC2, CAV2, CFH, PTK2B, CYP2J2, GYS1, EIF5B, POLR1HASP, MBNL1, C2CD5, ETV2, TAOK1, CPD, CREB1,
DAPK1, ST3GAL6, FAM149B1, CA4, MVB12B, PIGB, TMEM59L, BCL11A, MAIP1

Down-regulated or lower (153):
ACKR4, ACTR5, ADAM3A, ADAM5, ADCY1, AGGF1, AKAP13, AKT3, ALDH6A1, ALDOC, ALOX12B, AMD1, AMH, ANK2, ANXA2, APAF1, APPBP2, ARAP2, ARHGAP26, ARHGAP35, ARL1, ASB1, ASMT, ATP2A3, ATP6V1D,
ATP8B4, ATP9A, BCAR3, BCL6, BRD3, CACNG1, CALM3, CALR, CAPN3, CAPN9, CAPNS1, CAPRIN1, CBLB, CD3G, CD4, CD47, CD80, CDC14A, CDC16, CDC25A, CDH4, CDHR5, CDK2, CDR1, CENPA,
CES3, CHD3, CHST3, CLIC4, CLSTN1, CLTA, CMA1, CNOT4, CNTNAP1, COL1A1, COPB2, CPSF7, CREBBP, CRISP3, CRK, CRYBB1, CYFIP2, CYP1A1, CYP2C9, DAXX, DBN1, DCAKD, DEGS1, DENND1B, DFFB,
DICER1, DIMT1, DNAJC9, DOT1L, DPP4, DRD1, DSP, DUSP3, DYNLL1, EED, EFCAB14, EGFR, EID1, ELK4, ETF1, FANCE, FBRS, FCGRT, FERMT2, FLJ11292, FN3K, FOLH1, FZD4, GFI1B, GNAS,
GNG3, GOLGB1, GPD2, GPR161, GPX7, GRK3, GUCY1A2, HACD3, HIF1A, HROB, IFT81, IKBKB, ITGB5, JMJD6, KIFBP, KPLCE, KYAT3, LBR, LINC01565, LSM14A, LSR, MSH6, MYL9, NET1, NIBAN1,
NOTCH1, NT5DC2, OPTN, OXCT1, PAFAH1B3, PIP4K2B, PMS2P1, POP4, PSMB10, PTPRC, RAB31, RETREG2, RPL39L, RPS6KA1, RRN3, SACK1E, SCCPDH, ST3GAL5, STAT5B, SYNE2, TEDC2, TENT4A, TFDP1, TGFBR2, TIMM17B,
TOR1A, TRAPPC6A, ZC2HC1C

Gene list: CPC016 MCF7 24H-cucurbitacin i-10.0
